Cabozantinib (S-malate)_LOX-IMVI
Homo sapiens, Harmonizome dataset Tahoe Therapeutics Tahoe 100M Perturbation Atlas

Cabozantinib (S-malate) perturbation in LOX-IMVI cell line (Tahoe Therapeutics)

Set type: drug perturbation
Association: gene-drug perturbation associations by differential expression of gene following drug perturbation
Measurement: gene expression by RNA-seq

Increased expression (100):
- ACTG1 (actin gamma 1)
- EIF1 (eukaryotic translation initiation factor 1)
- SRRM2 (serine/arginine repetitive matrix 2)
- RPS6 (ribosomal protein S6)
- TMSB10 (thymosin beta 10)
- HSPA8 (heat shock protein family A (Hsp70) member 8)
- RNF145 (ring finger protein 145)
- CD109 (CD109 molecule)
- RPL23 (ribosomal protein L23)
- PTPRG (protein tyrosine phosphatase receptor type G)
- SMAD3 (SMAD family member 3)
- EEF1A1 (eukaryotic translation elongation factor 1 alpha 1)
- WDR43 (WD repeat domain 43)
- MMP12 (matrix metallopeptidase 12)
- UBR5 (ubiquitin protein ligase E3 component n-recognin 5)
- NCOR2 (nuclear receptor corepressor 2)
- RPL13A (ribosomal protein L13a)
- SCD (stearoyl-CoA desaturase)
- HNRNPA1 (heterogeneous nuclear ribonucleoprotein A1)
- LOC112694756 (uncharaterized LOC112694756)
- ANKRD11 (ankyrin repeat domain 11)
- EIF4B (eukaryotic translation initiation factor 4B)
- OGA (O-GlcNAcase)
- RPS20 (ribosomal protein S20)
- PPP1R15A (protein phosphatase 1 regulatory subunit 15A)
- PABPC1 (poly(A) binding protein cytoplasmic 1)
- NTM (neurotrimin)
- PTK2 (protein tyrosine kinase 2)
- NACA (nascent polypeptide associated complex subunit alpha)
- MPRIP (myosin phosphatase Rho interacting protein)
- PLEC (plectin)
- ADAM9 (ADAM metallopeptidase domain 9)
- SETD5 (SET domain containing 5)
- MYH9 (myosin heavy chain 9)
- NRP2 (neuropilin 2)
- APBB2 (amyloid beta precursor protein binding family B member 2)
- WSB1 (WD repeat and SOCS box containing 1)
- PRRC2A (proline rich coiled-coil 2A)
- EPB41L2 (erythrocyte membrane protein band 4.1 like 2)
- RBM33 (RNA binding motif protein 33)
- EEF2 (eukaryotic translation elongation factor 2)
- FMNL2 (formin like 2)
- GNPDA1 (glucosamine-6-phosphate deaminase 1)
- RPL11 (ribosomal protein L11)
- ADM (adrenomedullin)
- SERPINE1 (serpin family E member 1)
- RPL21 (ribosomal protein L21)
- COL6A2 (collagen type VI alpha 2 chain)
- FLNA (filamin A)
- SLC8A1 (solute carrier family 8 member A1)
- MIDEAS (mitotic deacetylase associated SANT domain protein)
- MED13L (mediator complex subunit 13L)
- NUP58 (nucleoporin 58)
- WAC (WW domain containing adaptor with coiled-coil)
- ENO2 (enolase 2)
- MAP4K4 (mitogen-activated protein kinase kinase kinase kinase 4)
- DYRK1A (dual specificity tyrosine phosphorylation regulated kinase 1A)
- BRD2 (bromodomain containing 2)
- KCNQ5 (potassium voltage-gated channel subfamily Q member 5)
- YBX3 (Y-box binding protein 3)
- PFKFB3 (6-phosphofructo-2-kinase/fructose-2,6-biphosphatase 3)
- PTMA (prothymosin alpha)
- CSTB (cystatin B)
- PACS1 (phosphofurin acidic cluster sorting protein 1)
- USP3 (ubiquitin specific peptidase 3)
- EIF3E (eukaryotic translation initiation factor 3 subunit E)
- PRRC2C (proline rich coiled-coil 2C)
- LRRFIP1 (LRR binding FLII interacting protein 1)
- RERE (arginine-glutamic acid dipeptide repeats)
- PRKCE (protein kinase C epsilon)
- PTCHD4 (patched domain containing 4)
- RPL4 (ribosomal protein L4)
- LUC7L3 (LUC7 like 3 pre-mRNA splicing factor)
- MKLN1 (muskelin 1)
- ARID1A (AT-rich interaction domain 1A)
- PDE4D (phosphodiesterase 4D)
- HELZ (helicase with zinc finger)
- APP (amyloid beta precursor protein)
- ZFAND3 (zinc finger AN1-type containing 3)
- CCNY (cyclin Y)
- H1-0 (H1.0 linker histone)
- RPS19 (ribosomal protein S19)
- UGCG (UDP-glucose ceramide glucosyltransferase)
- SCAF4 (SR-related CTD associated factor 4)
- ARHGAP21 (Rho GTPase activating protein 21)
- RPL19 (ribosomal protein L19)
- CRIM1 (cysteine rich transmembrane BMP regulator 1)
- SAMD4A (sterile alpha motif domain containing 4A)
- TRIO (trio Rho guanine nucleotide exchange factor)
- ITGA5 (integrin subunit alpha 5)
- TPM3 (tropomyosin 3)
- FOXJ3 (forkhead box J3)
- SBF2 (SET binding factor 2)
- CREBBP (CREB binding lysine acetyltransferase)
- HP1BP3 (heterochromatin protein 1 binding protein 3)
- ELL (elongation factor for RNA polymerase II)
- CELF1 (CUGBP Elav-like family member 1)
- ASTN2 (astrotactin 2)
- RPL28 (ribosomal protein L28)
- AHNAK (AHNAK nucleoprotein)

Decreased expression (100):
EXT1 PLOD2 HSP90AA1 LDHA GAPDH TXNRD1 CALD1 STC1 SAMD3 ABL2 VIM CFAP251 GBE1 EFNA5 ADAMTS6 LIMA1 ERRFI1 ACTR2 PRKG1 DDAH1 ETS1 RPS2 HSP90AB1 ALCAM ITGB1
NDRG1 ASPH DTNA USP34 ENO1 RPS24 ELL2 DDX5 PNRC1 HSPA5 TM4SF1 TMPRSS15 STAT1 IPO7 EIF4G2 GLIPR1 VGLL3 TEAD1 NABP1 CD44 OSMR VDAC1 ENKUR BLZF1 LIMCH1
ERBIN TPM4 RTN4 KISS1 HNRNPA2B1 YWHAE IL6ST BMAL2 NEDD4L PTPRD SMAP1 POTEF KLF6 YES1 CXCL8 TUBB6 PTGES3 SERINC1 MAP1B CD163L1 NRIP1 TNNC1 KPNA4 YWHAB CCT4
KLF7 VEPH1 TFPI KDM7A MAP3K20 ZNF207 SLC4A7 PKM CAP1 STARD13 NT5E LMAN1 FTL FAM162A TAX1BP1 ITGA6 LINGO2 ACSL4 SKP1 JARID2 SAMD9 PTPN11 KCNQ3 TM9SF3 SPATS2
